Organism: Mus musculus
Source: Enrichr library Gene Perturbations from GEO
Set type: genes differentially expressed after knockdown, knockout, mutation or overexpression of the named gene
Resource: http://www.ncbi.nlm.nih.gov/geo/

Up-regulated or higher (297):
Wdr83os Blvrb Pkm Adpgk Rpl35a Il4ra Txnip Csf1r Plin2 Plpp2 Gp5 Rab10 Sord Prkca Rps20 Cat Gm12191 Vwf Rmrp F2r Anxa5 Cd52 S100a1 H2-Q7 Mir223
Prdx1 Cd34 Pilra Gp9 Smim3 Lilrb4b Spp1 Plek Uba52 Trp53inp2 Cd53 Plekho1 Rpl36a Clec2d Septin11 Crip1 Gm2026 Ifnar2 Psenen Tmem126a Tubb1 Cst3 Btg1 Gfi1b Ubash3b
Timp3 Ppbp Cd33 Fyb1 Cstdc4 Nlk Lyn Lpl Lcn2 Aldoa Lrrc8b Nqo1 S100a10 G6pdx Prr13 Anxa1 Spint1 Hbb-bt Ctsc Slc11a1 Lilrb4a Atp2c1 Osbpl9 Selenow Zeb2
Ccn3 Tmem243 Zfp827 Hp Il6st S100a6 A630089N07Rik Lgals3 Gm15446 Thbs1 Kdm7a Slamf1 Wfdc17 Ubl5 Kcnk6 Creg1 Csf2rb2 Taf9b Plxnc1 Mt1 Stfa1 Mef2c Plscr1 Tyrobp Antxr2
Mpl Lyz2 Psap Pla2g7 Rpl39 Mfsd2b Rsu1 Emilin2 Peg10 BC100530 Pbx1 Npy Ly6a Cds2 Clec5a Mir692-1 Rn7sk Alox5ap Sfxn3 Adam8 Pitpna Milr1 Atp5mc2 Hpse Smpdl3a
Man2b2 Rgs10 Malat1 Gstk1 Gda Dapp1 Hba-a1 Rpl21 Eef1b2 Stfa2 Srxn1 Prkcq Ca1 Tgfbi I830077J02Rik Selenop Acp3 Adgrg1 Soat1 Sell F5 Krr1 Mapk6 Zfp971 Mmp8
Slc2a3 Rpl38 Pygl Fcer1g Zswim6 Penk Cd164 Itga6 Zfp1003 Dap Tpt1 Cxcr2 Rgs18 Ifi203 Isoc1 Cox11 H2-K1 Nrgn Msr1 Ifitm3 Rps18 Tbc1d8 Atp5if1 Ltf F2rl2
Laptm5 H2-L Tpm4 Slc7a11 Rpl37 Psmb3 Stfa3 Zfpm1 Adgrg7 Fth1 Plbd1 Ctss Txn1 Pld4 Fn1 Fxyd5 Cmtm3 Trim30a 4930522L14Rik Rpl35 Alad Tmem123 Serpinb2 Snap23 H2-DMa
Fpr1 Sri Bmp2k Mgst1 Rap1b Ly96 IL1F9 Rps15 Dhrs1 LOC100038947 Slc6a4 Bin2 Cd84 Dnph1 Gm14305 Ifitm1 Rpl31 Cd38 Rps23 Lamtor4 Mknk1 Vcan Asns Esyt1 Pf4
Ifitm2 Ctsl Olfm4 Lrp1 Tmem184c Chchd10 Cap1 Grina Gm14430 Ehd3 Myadm Parvb App Grn Asnsd1 B2m Gclm Gm5148 Nt5dc2 Lipa Itgb2 Trappc1 Hbb-b1 Rps7 Bscl2
Naaa Pdlim1 Samhd1 Ilk Itgam Csf2rb Mmp9 Pirb Erbin Rpl28 B230307C23Rik Atp1a3 Itgb3 Papss2 Yif1b Nrp1 Prkar2b Mt2 Slc14a1 Htr2a Rps11 Mea1 Grb10 Pdlim5 Mef2a
Cd180 Itga2b Emc2 Tcf7l2 Ptprj Nt5e Tmsb4x Shisa5 Fcnb Rps29 Rras Treml1 Lims1 Sh3glb1 Retnlg Ifi30 Sh3bgrl Zfp1006 Pgd Ca2 Serp1 C3ar1

Down-regulated or lower (303):
5031439G07Rik, 9130221H12Rik, Abca2, Abhd5, Abl1, Acaa2, Acer3, Acot7, Actn4, Ada, Adgrg3, Aff4, Agpat2, Ahcy, Ahcyl1, Akr1c18, Akt1, Ankrd52, Arhgdia, Arl2bp, Arsb, Atp5mc3, Atp6v1g1, Aven, B4galt6,
Bace1, BC018473, Cacybp, Ccl3, Ccl6, Ccnb2, Cct6a, Cd177, Cd81, Cd93, Cdc25a, Cdc27, Cdca7, Cdk1, Cdk2ap1, Cdk4, Cenpv, Cers2, Cers4, Cers5, Chi3l1, Chil3, Chpt1, Clcc1, Cldn25,
Clec12a, Cln6, Cltb, Commd3, Cpne3, Crtc2, Cse1l, Cst7, Cstb, Ctsg, Cyfip2, Cyp11a1, Cytip, D17H6S56E-5, Dag1, Dennd5a, Desi1, Dgat2, Dhcr24, Dicer1, Dipk1b, Dstn, Ear1, Ear10, Ear12,
Ear6, Ei24, Eif4g1, Eif4h, Elane, Elavl1, Elovl1, Elovl5, Emd, Epx, Ergic1, Etfb, Exosc8, Ext2, Far2, Fasn, Fbxl17, Fbxw5, Fdps, Furin, Gak, Gapt, Gata2, Gatd1, Gca,
Gid4, Glo1, Gmps, Gna12, Gnb1, Gpx1, Gria3, Grsf1, Gstm1, Gyg1, H1f0, H1f2, H2ac13, H2ac15, H2ac18, H2ac19, H2ac21, H2ac23, H2ac25, H2ac4, H2ac7, H2ax, H2bc14, H2bc6, H2bc7,
H2bc8, H3c10, H3c11, H3c14, H3c2, H3c3, H3c6, H4c4, Hdac3, Hdc, Hint1, HIST1H2AP, Hmgn2, Hsd11b1, Hsf1, Hspa8, Hspd1, Htra2, Hyou1, Ide, Idh2, Ifngr1, Igfbp4, Kcmf1, Kdelr1,
Mpp1, Larp1, Lbr, Ldha, Ldlrap1, Lipg, Lpcat1, Lpgat1, Lrp8, Lrrc41, Man1c1, Map2k4, Mast2, Mcpt2, Mcpt8, Mgrn1, Mknk2, Mlf2, Mlx, Mpo, Mrc1, Mrpl3, Ms4a3, Msantd3, Mta1,
Myb, Mybbp1a, Nabp2, Nacc1, Nae1, Ndfip1, Drg1, Ndst1, Ndufc2, Ndufv2, Nedd4, Nkg7, Nono, Npepl1, Ear2, Nt5c3b, Nup210, Nup50, Orm1, Otub1, P4hb, Pcbp1, Pcbp2, Pdcd6ip, Pde6d,
Pgp, Phf2, Pak1, Plac8, Plk1, Plxnd1, Poldip2, Polr2f, Pom121, Pop4, Ppic, Ppp1ca, Ppp2cb, Ppp6r1, Prdx6, Prg2, Prkar2a, Prpf8, Prrc2b, Prss34, Psma3, Psmb5, Ptpmt1, Ptpn7, Rab31,
Ranbp1, Rbbp7, Rn28s1, Rn4.5s, Rnf187, Rogdi, Rpia, Rps27l, Rrm2, S100a9, Scamp1, Scd2, Sec24b, Selenon, Selenot, Sgpp1, Sh3bp1, Sigmar1, Slc25a3, Slc25a39, Slc25a4, Slc48a1, Slc7a5, Slc7a8, Smarce1,
Smyd2, Sod1, Srm, Srpk1, Srsf2, Ssr2, Stard10, Stk16, Stk26, Surf4, Syce2, Syngr2, Tbc1d20, Tbc1d22b, Tbc1d9b, Tcea1, Tcf12, Terc, Tfdp1, Tiam1, Tle5, Tmed3, Tmem147, Tmem50b, Tmem97,
Tmx4, Top2b, Topbp1, Trappc3, Trim28, Ttc7b, Tuba4a, Ubap2, Ubap2l, Ube2j1, Ube2r2, Ubqln1, Uri1, Usp10, Vamp8, Vars1, Vdac1, Vps26b, Vps4a, Washc3, Xbp1, Xpo6, Zc3h7b, Zcrb1, Zdhhc18,
Zfp746, Zmiz2, Zmynd11

Gene set: Zfx KO mouse GSE52416 sample 1472
Study: GSE52416
